# App Endosomal B-Ctfs Ab GSE128344 2

Organism: Homo sapiens
Source: Enrichr library RNAseq Automatic GEO Signatures Human
Set type: genes differentially expressed between conditions of a GEO RNA-seq study

Up-regulated or higher (250):
ABCB6, ABCB7, ADAM23, ADRA1A, AFG3L2, AGBL5, AHCYL1, ALDOA, ALK, AMBN, ANKRD55, ANXA3, AP000769.1, ARID1B, B3GALT2, B3GNT2, BAIAP3, BBX, BCHE, BLCAP, BLTP3A, C11orf87, CACNA2D3, CACNG8, CADPS,
CALCR, CALCRL, CALY, CCDC88C, CCSER1, CEND1, CH507-42P11.8, CHRM5, CLVS1, CNN2, CNTNAP3, COL19A1, COL25A1, COL5A2, CPEB3, DACH1, DCBLD2, DDN, DGKH, DGKI, DGKK, DLX5, DLX6, DNAJA4, DOK6,
DRP2, ECM1, EEF1G, EFNA5, EIF4B, ENTPD3, EPHA4, ESRRG, EXTL2, FABP3, FAM241A, FAT3, FAT4, FGF9, FOS, FOSL2, FOXG1, FOXP1, FRAS1, FUT9, GABRA2, GABRG1, GABRG3, GAD1, GAD2,
GALNT8, GBA2, GDF11, GFM1, GLCCI1, GNB4, GNG3, GNG7, GNL1, GORASP1, GOT1, GPC3, GPRASP1, GRAMD1B, GUCY1A1, HCN1, HERC1, HERC2, HK1, HSPA4L, IAH1, ID4, IDH2, INHBA, IVNS1ABP,
KCNA1, KCNA4, KCND2, KCNJ2, KCTD16, LAMP5, LARGE1, LARS2, LBH, LGI2, LIX1, LNPEP, LPGAT1, LRRTM4, LSAMP, LUZP1, MAMLD1, MAN1A1, MC4R, MEIS2, MRAS, MSTN, MT-ATP6, MT-CO1, MT-CO2,
MT-CO3, MT-CYB, MT-ND1, MT-ND2, MT-ND3, MT-ND4, MT-ND4L, MT-ND5, MT-ND6, MTCO3P12, MTOR, MTRNR2L12, MTUS1, NCALD, NDRG2, NDUFA12, NDUFB8, NDUFV3, NEFL, NEFM, NETO1, NEXN, NGEF, NGRN, NPAS2,
NPAS4, NPNT, NPY, NR4A1, NR4A3, NRG1, NRGN, NRXN3, NTN4, OGDH, OLFM3, OSTN, P2RY1, PCDH10, PCDH20, PCP4L1, PDE1C, PDYN, PEG10, PENK, PFKFB2, PLCXD3, PLXNA2, PLXNA4, PPARGC1A,
PPP1R1B, PPP1R9A, PRICKLE1, PRKCA, PTMS, PTPRG, PTPRT, QARS, RAB3B, RAP1GAP, RASGRF1, RBP4, RCAN2, REL, REPS2, RGS7BP, RP3-403A15.5, RSPO2, RXRG, RYR2, SCLT1, SCN1A, SCN7A, SDHA, SERTAD4,
SETBP1, SFRP1, SIX3, SLC22A17, SLC27A2, SLC35F4, SLC4A7, SLC6A1, SLC7A8, SLC8A1, SLITRK6, SLK, SNTG1, SOD2, SOX1, SOX11, SST, STRIP2, SV2C, SYNGAP1, SYNJ2BP, SYT6, TANC1, TCF20, TCIM,
TLE4, TMEM170B, TMEM178B, TMEM196, TMTC1, TSC22D1, TSHR, TTBK2, TTC3, TTN, ULBP2, UTRN, VARS1, VGF, VSTM2A, VWA8, WIPF3, XPR1, YLPM1, ZC3H12C, ZFHX3, ZFHX4, ZNF385D, ZNF503, ZNF804A

Down-regulated or lower (250):
LIPA, LAMB2, LMO3, SEMA6A, CHST15, BTBD3, COL4A1, MAGT1, FKBP9, TLL1, ZBTB18, SPARC, NXPH3, SULF1, BARHL2, TBR1, EBF2, PTX3, PTPRK, PCSK5, ANXA5, JAM2, CTBS, MINAR1, GOLIM4,
HEBP2, LAMA2, SSTR2, FRZB, SLC17A6, FAM107A, PDGFC, BCAN, SOSTDC1, KCNB2, ZNF300, CCDC80, UNC5C, OPRM1, ATP1A2, SYPL1, SLC17A8, TOMM20, DKK3, PCSK2, STMN4, CFH, SLC44A5, MYC, HEG1,
PCDHGB6, SEL1L3, ID2, GRM1, ALCAM, GGH, NES, IGFBP2, SOX5, IGSF21, NXPH1, KHDRBS3, TRPS1, COL11A1, EDIL3, IGF1, FBN2, ZNF502, GALR1, ANTXR2, DPP10, BMP3, NFIA, LRP2, PI15,
A2M, RGS4, DOCK4, PHACTR3, CNTN6, ITGA2, ZNF37A, CNTNAP4, NDRG1, RASGRF2, CAMK2N1, SPON1, CDH13, SLC44A1, CDHR1, TNR, CP, HTRA1, FSTL1, TMEM150C, SLCO1C1, CLU, NELL2, AQP4, FREM2,
NXPH2, CFI, CA10, NFIB, CACNA2D1, YES1, IGFBP5, TPP1, AMPH, PDLIM5, PTN, TACR1, RORB, IL1RAPL2, RFTN1, FSTL4, LPL, TNC, TRH, DIPK2A, LAMA4, MPP7, LY6H, NEUROD6, CTC1,
TMEFF2, CNTN4, PCDH18, IL17RD, TMTC4, PLPP3, ZEB2, SALL1, EOMES, COLEC12, BAALC, CADPS2, COL3A1, CHRM2, CPNE6, RPRM, NRP1, CD99, ABRACL, SDK1, MTARC2, CDH10, THSD7B, CADM1, SCG2,
EDNRB, GFRA1, ZNF441, FLNA, CPE, PLTP, CALB1, DCN, MMP14, SPP1, BEX5, AHNAK, TFAP2C, ARMH4, THSD7A, NOTCH2, MAGEH1, TAFA2, CBLN1, TFPI, B2M, TCEAL2, P4HA1, LAMA1, TSPAN6,
ABCA1, GPR37, CD44, SPARCL1, CXCR4, CD58, NPR3, NRP2, STT3B, MEGF10, ITM2B, FSTL5, TMEM200A, COL4A5, VIM, RGMA, LRIG1, FZD6, FBLN5, TMEM123, GJD2, ANOS1, WLS, PON2, EPHA5,
NDST3, ENPP2, PCDH11Y, ELAVL4, SLC35F2, COL1A2, TRPC4, GABRA1, ACVR2A, PDGFD, SLC16A1, FOXO1, ITGB1, LAMC1, PCDH11X, XPOT, RSPO3, ACKR3, SCIN, MGP, FABP7, BRINP3, CCN1, NDST4, LRRN1,
GADL1, GPM6A, ITGB5, NTS, APOE, CA12, VCAM1, PDE1A, CDH20, CALB2, SERPINH1, LUM, PAPPA2, NTNG1, BRINP2, UST, PROS1, CLSTN2, MATN2, LRRC4B, ANXA2, FN1, REEP3, IGFBP7, SLC1A3

Study: GSE128344
